Organism: Homo sapiens
Source: Enrichr library L1000 Kinase and GPCR Perturbations
Set type: genes differentially expressed after knockdown, knockout, mutation or overexpression of the named gene
Resource: https://clue.io/

Up-regulated or higher (300):
A4GNT, ACTR6, ADAM17, ADAM18, ADAT1, ADD2, ADGRV1, AGK, AGRP, ALPK1, ARHGAP17, ARHGEF9, ASPHD1, ATP1B2, ATP4B, ATP6V1C1, ATXN8OS, AURKC, B3GALT1, BAIAP3, BARD1, BDKRB1, BRD7P3, C1orf54, C3orf36,
CACFD1, CACNA1G, CACNG5, CADM3, CAMK1G, CBFA2T3, CBLIF, CBX6, CCDC30, CCL13, CCL24, CD1C, CD244, CDC50A, CDK2, CEACAM4, CEP57, CEP97, CFAP43, CFAP45, CFAP74, CHAT, CHMP5, CHODL, CLCA3P,
CLN8, CLOCK, CLPS, CNOT4, COA7, COL8A1, COX10, CRADD, CRHR1, CRYBB3, CSHL1, CTRB2, CTRC, CYB5R4, CYP2A7P1, DAB1, DBF4B, DCC, DCLK2, DCSTAMP, DHX15, DIDO1, DIO1, DLST, DMWD,
DNAH9, DRC11, DSCC1, EDA, EDEM2, EEF1A1, EEF1AKMT2, EFHC1, EFR3B, ELL, ERCC1, ERCC8, ESR1, ETV6, EYA4, FAABTP, FAM13B, FAM76A, FBXW10B, FGD2, FKBPL, FLRT1, FRS3, FSCN3, FSTL4,
FXYD3, GABPA, GABRA3, GABRA4, GALT, GFOD1, GGA2, GJA8, GLRX, GNL3L, GPR12, GPR75, GRAMD1B, GSC2, GUCA1A, GYPB, H2AP, HADHB, HAND1, HCG9, HECW1, HEMK1, HNRNPA3P1, HPX, HS2ST1,
HSPA4, IFNA21, IFT56, IFT57, IL18BP, INE1, INS, KCNE2, KCNH6, KCNJ5, KCNJ6, KCNK5, KDM3A, KDM8, KHDC4, KIAA0753, KIAA1614, KIAA1661, KIF17, KIR3DS1, KLHL12, KLHL35, KLRF1, KPNA5, KRT19P2,
KRT7, L3MBTL1, LARP7, LHX2, LOC100505960, LOC441601, LRRC19, MAK, MAP3K20, MED22, MEPE, MFF, MFSD11, MGAT5, MGC2752, MOCS3, MORC2, MPP3, MREG, MRPL24, MS4A2, MST1L, MTA2, MTCL2, MUSK,
MVP, NANOG, NAT8, NCF1C, NECAB2, NEMF, NF1, NFYA, NOS1, NPHP4, NR5A1, NUBPL, OBP2A, OPRK1, OR1F2P, OR7E19P, P2RX2, PCDHGA1, PCDHGA8, PCDHGB5, PCK2, PDE1C, PDE6H, PDXDC1, PEX7,
PKD2L1, PLEKHA8P1, PLXNB2, PMCHL1, PMS2P4, PNLIPRP1, PNPLA3, POLR2K, POP4, POT1, PPM1A, PPP2R2B, PRCP, PRICKLE3, PRMT7, PROP1, PROZ, PRPS1L1, PSG11, PTTG2, RAB40A, RAB9BP1, RASGRP2, RBFA, RFPL3,
RFX1, RFX5, RGP1, RHO, RHOBTB2, RIMS2, RITA1, RPAP2, RPE65, RPGR, RPL5, RPS3A, RTP4, RUFY1, SAR1B, SCARB1, SIGLEC5, SLC10A1, SLC12A3, SLC25A44, SLC4A10, SLC4A5, SMAD9, SNRPN, SNTG2,
SNX2, SOCS7, SPATA31F2P, SPP1, SPR, SPTBN5, SRSF8, SSTR4, SSX2IP, ST8SIA3, SYNGR1, SYT12, TAF1, TAS2R8, TBX5, TEDC2, TFE3, TFPT, TNN, TNR, TPSAB1, TRMT11, TRPC5, TSSC4, TTPAL,
TUB, TUBA3D, UBA7, URI1, VEZT, VWA7, WFDC8, WTAP, YIPF1, YTHDF3, YY2, ZC2HC1A, ZNF154, ZNF223, ZNF224, ZNF287, ZNF304, ZNF331, ZNF419, ZNF500, ZNF549, ZNF550, ZNF710, ZNF79, ZP2

Down-regulated or lower (300):
ACHE, AEN, AGO3, AHCTF1, AKAP1, AKIRIN2-AS1, AMBP, AMELX, ANAPC1, ANAPC5, ANXA2, APEH, ARFRP1, ASIC3, ATP6V0A2, ATP6V1G2, ATP7B, ATXN7L1, BDH1, BLCAP, CACNA2D1, CACNG1, CADPS, CALCR, CAMKK2,
CCDC170, CCDC33, CCDC9, CD3E, CDC25C, CDC42, CDH20, CDK5R1, CDK6, CDKAL1, CEBPZ, CEMIP2, CENPI, CHMP1A, CLEC1A, COQ7, CREG1, CRTAM, CSTF1, CSTF2, CTAGE1, CTDSPL, CYP2A13, CYP2E1, CYTH1,
CYTH3, DBNDD1, DCAF8, DDX19A, DENND5B, DGKE, DKK4, DKKL1, DLK2, DLL3, DNAJC28, DNASE1, DUOX1, EDEM3, EIF5A2, ELAC1, EPB41L2, EPHA7, ERAP2, ESD, EXOG, EYA3, F9, FBXO22, FOLH1,
FOXE3, FRYL, FUT5, GABRA6, GLP1R, GNAS, GNB1, GPATCH8, GPR39, GTF3C2, H2BC13, HDGFL3, HEATR1, HERC3, HJURP, HRH4, HTR1A, HTR3B, ICOS, ICOSLG, IL17A, IL17B, IL1A, IL1RAPL1, IL4,
IL9, INTS11, ITGAV, ITGAX, KANK1, KCNIP1, KDM3B, KIAA0087, KLHL41, KRT34, KRT37, LAS1L, LCAT, LGALS14, LILRB2, LILRB3, LMX1B, LOC100287590, LOC440434, LPAL2, LRP10, LRRC75B, LTBR, LTC4S, MAGEB3,
MALT1, MAP3K9, MAP6D1, MAP7D3, MAPK8IP1, MASP1, MASP2, MBP, MDM2, MEF2D, MET, MFAP3, MIA2, MINAR1, MKRN2, MMP25, MORC4, MSH6, MTR, MTUS2, MVD, MYEF2, MYH3, MYH4, NAB1,
NAGK, NAGLU, NAV3, NCLN, NECTIN1, NEUROG3, NFKBIA, NKTR, NKX2-8, NOL9, NOX3, NPAS3, NUP160, NYX, OPN1SW, OR2B2, OR3A2, ORC5, OSGIN2, PADI4, PAK2, PALS2, PARL, PARVB, PAXBP1,
PBOV1, PCDHA3, PDCD11, PHF7, PHKA2, PHLDA2, PIAS2, PLCG1, PLEKHA1, PLLP, PLOD1, POLR2A, POLR3G, POMT1, PON1, POU6F1, PPFIA2, PPP1R3A, PRO2012, PRR16, PSMC2, PTCD1, PTCH2, PTENP1, PTGDR,
PTPN21, PUS7, QTGAL, RASSF7, RERGL, REST, RETN, RFX3, RIN1, RIPOR1, RPL21, RPS6KA3, RPS6KA4, RRP1B, RUNX2, SDAD1, SEC14L4, SEMA6B, SENP2, SFI1, SGMS1, SIRPB1, SLAMF1, SLC15A1, SLC23A2,
SLC25A30, SLC26A4, SLC33A1, SLC35C1, SLC35D2, SLC37A4, SLC38A4, SLC44A1, SLC5A6, SLC67A2, SLC6A20, SLC7A1, SMO, SMPD1, SNAP91, SNHG3, SNTB1, SNTB2, SOX30, SPATA31C2, SPTAN1, SQSTM1, SRRD, SSX3, STARD8,
STK4, STMN2, STOM, STRADA, TAPBPL, TBC1D1, TCF3, TEX41, TFR2, THNSL2, TIMM50, TLE1, TM4SF4, TMEM115, TMEM134, TMEM209, TMEM214, TMEM50A, TMPRSS3, TNNT2, TREX1, TRIAP1, TRIM26, TRIM33, TRIM48,
TRPV1, TSC2, TSPAN2, TUBB6, TXNRD1, TYRO3, UBE2D1, VAMP2, VDAC1, VN1R1, VPS11, VPS33B, VPS39, VPS9D1, WDCP, WDR77, XCR1, YWHAB, ZBBX, ZBTB14, ZER1, ZFR2, ZMYM2, ZNF286A, ZNF813

Gene list: F2RL1 knockdown 96h MCF7
